ME-31-RM40_1uM (part 2 of 2)
Homo sapiens, Harmonizome dataset NIBR DRUG-seq U2OS MoA Box Gene Expression Profiles

Dose=1uM, (E)-3-[4-[(2-carbazol-9-ylethylamino)methyl]phenyl]-N-hydroxyprop-2-enamide, Histone Deacetylase (HDAC) Inhibitors targeting HDAC9, HDAC5, HDAC7, HDAC8, HDAC11, HDAC10 (Novartis, 11058122)

Link: https://pubchem.ncbi.nlm.nih.gov/compound/11058122
Set type: drug perturbation
Association: gene-drug perturbation associations by differential expression of gene following drug perturbation
Measurement: gene expression by RNA-seq

Decreased expression, continued:
KCNJ3, ST6GALNAC5, DAZAP1, XRCC5, POMZP3, GABARAP, GLS2, ZWINT, SEPTIN11, TMBIM1, SZRD1, CDCA8, IFRD2, CALM2, KHDRBS1, SAMD4A, VRK2, EMB, ARLN, NADK, RRM1, SPRYD4, P3H4, NCKAP1, MAP3K7CL,
SLC39A1, RAD21, CIAO2A, KIF4A, MEPCE, CAPNS1, BUB1B, LYRM4, TUSC1, TBC1D5, HRCT1, PHLDB1, SET, YWHAE, USP22, EIF2B5, FBXO7, KNSTRN, NOL3, IGF1R, FXYD6-FXYD2, ARF5, DUT, SHC1, DAB2,
WIPF1, LMNB2, CNPY3, BORCS7, GSTO2, PARVB, LRP10, VMA22, RCCD1, COX20, DMAC1, MGAT4B, CHD3, MSI2, LITAF, HNRNPA3, TSPAN4, RPL22L1, CASP4, ORAI2, GLI3, MGME1, MAPK1IP1L, TACR1, PPP4R1,
FTSJ1, FOXN3, BMP5, PLXNB1, MICOS10, OGFRL1, QSER1, MRPL9, ZC3H7B, ADAMTS12, PLK1, DLGAP5, CHST3, DYSF, HMGB1, PDPN, ZDHHC2, KIF2C, TGM1, CXXC5, SSRP1, TOMM22, JPH3, WLS, TGFB2,
RXYLT1, RAB31, OIP5, NEDD8, TRIM58, NCF2, CC2D2A, SH3GLB1, SLC7A11, IGFBP5, LCTL, DEDD, MXRA8, BCAR1, RBMX, GID8, MGST1, MORF4L1, YBX1, XPO1, ADD1, FGF1, MESD, PATL1, TMED1,
AGO2, LMAN2, LASP1, NIPSNAP3A, TNNT2, DPYSL3, KIF23, PLXNB2, NDUFS3, YWHAZ, PRNP, USP24, KTN1, MDFI, MANEAL, APOLD1, PRRC2B, JDP2, SELENOH, OSBPL10, SHCBP1, CUL7, CHST14, VAMP5, SEPTIN9,
STRA6, BANF1, TBC1D9B, POGK, TMEM123, NUDT19, MYH9, LTBP3, MTHFD2L, ATXN10, CDA, RAB1B, PGRMC2, RIPOR1, HOXC6, PPIC, WNT5B, UGP2, GSDME, ECHDC1, BNC2, LAMC2, ZNF358, ABLIM1, TNS3,
AEBP1, UGDH, ATPAF1, UBE2E1, LIF, FOXM1, EI24, FANCG, AP2M1, ENOSF1, LIMS1, MAP4K4, KIFC3, PFDN4, PLPP2, TGFBR2, PPT1, TOE1, TNNT1, NIPSNAP1, UNKL, ANLN, TM4SF1, SERF1A, ERBIN,
HSPBP1, NDUFS2, NIPSNAP2, MAGEC1, ITM2C, PDLIM7, MOGS, ZBED1, ECH1, KDELR1, TAGLN2, RNF115, SF3B3, RASGRF1, FRMD5, SLC19A1, DNMT1, FAM219B, MKKS, DTX3, HINT1, MFAP5, ADNP, NFYC, NT5C3B,
MTLN, SEPTIN8, DIS3L, HPS4, ASPH, WSB2, ATP5MC1, IPO4, PON2, ELAVL1, BMP4, PRR11, ARPC5, PSMD8, B4GALT2, NDUFA9, NTM, EPS8L2, DNAJC8, RACGAP1, SLC6A9, AHNAK2, GTSE1, VSIG10, PSRC1,
RABL6, KLHL5, CCNI, LEPROT, RAD23A, NAP1L1, PDGFA, HNRNPA0, MYL2, CLIP4, NOL4L, TRIM56, KIRREL1, U2AF2, FANCD2, CAMK2N1, DARS2, ENC1, GPATCH4, SLC25A26, SNRPA, MRPL30, VPS28, PIGT, JADE1,
SAV1, WNT11, ANTXR1, MOB1A, PCBP2, QKI, FXN, PHF5A, P3H3, GPC4, C12orf75, FBXO5, MRPS16, TMX2, SDHAF2, STRN4, ZNF395, ZNF32, ADGRE5, RHBDD3, RPP25L, UBE2V1, C12orf57, MED16, GLI2,
GXYLT2, SMARCD1, EPB41L3, TAF11, CZIB, EPC1, PLS3, SLC4A2, HEBP1, EIF2D, CSK, CKAP5, GNL3L, CISD3, PRKRA, EIF2S2, SLC35A4, RAB8A, ADH5, CCT5, ZCCHC10, TMED9, MSRB3, HTR1D, TGM2,
ARPC2, ANXA6, ATP5PB, PRAME, EWSR1, ARF3, STEAP3, IQSEC2, SPAG5, RBPMS2, DPY19L1, POLE3, PRDM11, STARD8, CTNNAL1, TIMM13, TTF2, ABHD14B, CEBPD, PYM1, ANO6, ELOVL6, CDCA4, DLG5, ZFYVE26,
TRPC4AP, LINC02762, CBX3, XBP1, ZNF428, FZD2, PCIF1, EDN1, ARFGAP2, PSMA1, ATRAID, CMBL, PTK2, SH3BP4, MICAL2, CERS4, FKBP3, DKC1, CDC42EP1, CDC25C, PFKL, FEN1, RCOR3, PTBP1, CCT7,
TOPBP1, TRPV4, SUV39H1, AKT3, P4HA2, SYNGR3, ARHGEF17, KIAA1671, TENM2, UBE2Q2, TCF25, COL4A1, CRMP1, PABPC1, ZNF609, TMEM223, RFLNB, PARP2, CENPV, EZHIP, INTS14, TMEM248, PBK, COA4, L3MBTL2,
DDX60L, KRT33B, DCP1B, APOBEC3C, PPIF, HR, SYNGR1, DCBLD2, DGUOK, TP53I11, DEGS1, RBM14-RBM4, DXO, CAPZA1, PLCE1, ZYX, TMED4, ACBD6, ACTR1A, TBC1D1, SPCS2, SNRPB, BOK, ATRX, TMEM230,
LANCL2, CERS2, PRAF2, OCIAD2, NDUFB5, SRP14, PIGW, IPO5, FLOT1, UNG, PDCD2, PSMB6, PSMD11, HSPD1, ERBB2, PDAP1, KIAA1217, URI1, SNRPN, PTRHD1, KRT34, SALL2, UQCC2, XRN2, MKI67,
RBMS1, DUSP3, AKT2, ARL8A, MYO19, ZNF219, PCBP4, NOP10, PIEZO1, EIF4B, MORF4L2, ADAR, SH3BGRL, FBN2, CCL26, TMEM94, NCOR2, MAP2K5, CD99, PKIB, SSC4D, CDC42, PATZ1, FPGS, GNPAT,
NISCH, UNK, COMTD1, EBPL, SFMBT1, XPOT, CTDSP2, NOTCH3, ALDH18A1, LIMS2, CDCA5, FXYD5, PRR7, PTPN9, PCSK7, EIF4EBP1, SYTL3, DBF4, TMEM222, NIP7, COPS6, NT5DC2, PHLDA1, TCF12, CIZ1,
HLA-C, TOR3A, HMGB3, PLCXD1, HOXB7, ZNF644, DTX3L, ADAMTS6, WDFY3, VPS54, CFL2, IL7R, HOXC11, PDIA3, GAREM2, SLC35E2B, HAUS4, CENPN, WEE1, PEMT, ARPP19, ST20-MTHFS, METTL9, ACAA2, WARS2,
HEXA, LOX, DUS2, CDK5RAP2, POMT1, PHLDB2, QTRT1, PMEPA1, EHD2, HUNK, QRICH1, DERA, TSEN15, SERPING1, NEDD4, EPDR1, LSM5, UBE2R2, PDGFRB, DIPK1B, FAM120A, ARMC6, BTBD1, EPHB2, NUDT8,
CANX, SLC29A1, NUTF2, CTBP1, RBM23, TCEAL4, DPEP3, WDR33, MRPL15, DPH5, FBLIM1, PSORS1C1, MPDU1, PAICS, PTPRK, POTEF, IMPDH1, SRP72, BIN1, NLRX1, JADE2, TMED10, PKP4, C5orf24, TXNRD1,
CIRBP, PRRX2, MRPL49, DDX1, SLC39A13, NUF2, VAPA, MRC2, MAGEA11, BACE2, SYNCRIP, PDLIM4, CCNA2, AIFM2, SFPQ, SPAG7, WNT5A, COL12A1, SMG5, TBKBP1, MSL3, LZTS2, PLAGL1, STAC, VPS35L,
B4GALNT4, RARG, CHCHD1, CHURC1-FNTB, SLC2A4RG, AK4, C1orf21, CAMK2D, MRPS11, GABPB1, TWIST2, XPC, SENP3, ESPL1, KIF15, USP25, SFXN5, TSR2, ADORA2B, ZNF467, MRFAP1, TRO, PPP2R1A, ARFGEF2, SLC35B1,
PIF1, RBM39, DMTN, ALDH9A1, NDUFA10, VPS52, EFR3A, AMOTL1, NMT1, CCNB1, CYBRD1, HSPE1, ISY1-RAB43, PLAU, TSPAN6, SHROOM3, SEL1L3, TAFA5, CNRIP1, FUBP1, GPNMB, PGAM5, LIMK2, CDK1, CCNG1,
NR2F2, TCF7L1, RBMS2, TMEM185B, PGAM4, MYD88, PLCG1, DNAAF5, DNAJC5, SIPA1L1, APH1A, NBAS, IL2RB, TBC1D22A, RAB43, IDH3B, CPNE1, NDUFC1, DMAC2L, SOX9, S100A3, FBLN1, CKAP2L, GTF2IRD2B, SSH3,
HUWE1, PPP4R3A, RARRES2, FYCO1, PRELID1, NCAPH2, GINS1, PSPH, MMP14, GTF3A, CHD1L, ZMYND8, GAR1, MRPL34, SH3BP5, AJUBA, DCHS2, SORD, VSTM1, DMKN, INPPL1, PLEKHG3, MSN, C19orf33, PAPOLA,
CFLAR, RHOA, PCOLCE, CMPK1, SAFB, TROAP, RAI1, DMAC2, HNRNPU, SOS1, MATR3, RBMS3, FLRT2, ABCC3, KIF20A, CENPH, STMP1, SETD7, SRSF3, PCNP, CST3, NDUFB2, WDR77, HPS1, COMMD3-BMI1,
RXRA, TRIP13, COPZ2, TMEM80, MED6, ZNF503, TAF9B, MYDGF, NFKBID, TYW3, NINJ1, SMAD7, CSNK1D, ETV6, VGLL4, RFTN1, CCT4, TRIR, CD276, RIN3, SPC25, PDXK, DCTPP1, NNT, AIMP1,
MED10, SRSF7, TRAF3IP2, WDR6, PROSER2, CRADD, HIRIP3, ALCAM, ALPK2, MBNL1, DDX6, SREK1, HMMR, CCDC97, NDUFS6, ANKRD40, BAIAP2L1, COL8A1, HOXA10, TNPO1, KRT15, ZMYM3, TPGS1, SVBP, ABCB7,
MEX3C, MAPKAP1, PUS7, TIA1, GCN1, DENR, LRRC37B, HOXB3, BORA, TWF2, ATF7IP, MEMO1, SUMO4, CENPL, TMEM255A, DNAJC25-GNG10, FOSL2, LAMTOR1, LSM6, MXD3, FAM114A1, GAS2L1, FIGN, SNX12, BTN3A3,
PRDX3, TAX1BP3, TMSB15B, PHETA2, MAGEA4, CA12, R3HDM1, CLPP, EPC2, ABCF2, KRT7, CPSF4, ITGA3, SELENON, NDUFAF6, LGALS3BP, RUSC1, RAB7B, HBP1, MRPL35, ANKRD52, NTPCR, AMPH, DNAJC13, FKBP10,
ZNF689, SOX12, CCT6A, IL31RA, TGIF1, PPCDC, PSMD7, NAA60, MANBAL, FEZ2, SLTM, CBX1, TRMT2A, APBB1, UBAC1, PAPSS2, TACO1, ARSI, MYO1E, LIMD1, TAF9, DUSP11, MZT1, MCAM, GPN1,
TOR1A, RNASEH2B, TMEM101, MEX3A, LZIC, DTD1, UNC119B, HINT3, C8orf33, CSTB, MYRF, ARMC8, MAP3K6, BBX, GNG12, CYFIP1, NPC2, CFAP58, KLC4, IKBKE, FKBP1A, PTDSS1, CNOT9, TLR4, PAGE2B,
ABHD12, ZNF260, CLASP1, MRAS, HYLS1, CASP6, POC1A, SHOC1, NPRL3, SPACA6, GPR87, SMURF2, PPIE, MRPL14, SH3RF3, LSM14A, PIGU, MAGEA6, MUS81, BDH2, PPIL1, IDS, GNAL, EFNB3, CMAS,
TRIM6-TRIM34, ARHGAP29, PRMT6, RAB3GAP1, PSTPIP2, HNMT, THOP1, ATIC, GOLM1, POLR1B, EBI3, THOC6, RPL7L1, C8orf58, SGCE, HSPB2, RTL8A, USP6NL, EIF5AL1, SSH1, PER3, DDX23, GYG1, CD2BP2, ISCU,
THOC7, SLC39A10, PPP1R11, NSMAF, TMEM126A, REV1, CNPY4, GART, WWC2, SDF4, UBFD1, WTIP, CKLF-CMTM1, AGTRAP, DCTN6, NSD1, PDIA4, ANP32E, SFXN3, SHISA9, WDR76, PPP2R2D, GNPNAT1, CLNS1A, CCNJL,
SUMF2, CIAPIN1, MRPS14, MYOF, REXO2, CACNB3, RBBP7, MGRN1, PCK2, KIF3C, TANK, ZNF404, GSTZ1, EMC10, C19orf12, PTPN11, MVB12B, MRM1, PTOV1, GJD3, PTPN21, FAM217B, CPSF2, VPS72, WTAP,
HMGA2, VBP1, UIMC1, TMEM106B, NPPB, SYPL1, CNIH3, NAT14, PARD3, DERL1, DCPS, PSMG2, ABHD16A, PNKP, CLTA, THUMPD2, SLC35F2, UCP2, SLC5A6, SPECC1L, MLLT6, ATF6, GALNT15, NR2F6, FAAP20,
RCC1, TOR1AIP1, MAD2L1, DHRSX, MB21D2, DUSP22, PSMG4, GLO1, CCDC22, OST4, KIRREL3, ZFP64, MGAT5B, TPM2, TICAM1, UXT, PNN, PCCB, HOXD11, DEPDC1, AFAP1L1, DRC8, TMCC1, GLIPR2, STAT6,
LRR1, CMSS1, TNIP1, SH3D19, INPP4B, SPTB, GATC, RPUSD4, MTPN, ZBED5, WDR1, LBX2, PTGES2, CAND1, INTS10, SEM1, ACTR3, LRRC57, TMEM106C, HMGCL, RDX, C1QTNF6, CERK, ORAI3, AKR1B1,
SUPT16H, ELF4, MTMR1, METTL4, ANAPC15, TOMM34, BCAT2, SSU72, WDHD1, CYREN, MGST2, EXOSC8, HMX2, NAA50, MRPS15, EPHB4, PHC2, CCNY, LY6K, PARP3, NMU, GALNT2, HMGN4, TNIP2, TP53,
ZC3H11A, ATP1A4, SMYD5, FAABTP, DDTL, FAM110D, CDC27, TSPAN5, AP5M1, RIN2, CDH2, DENND1A, GJA1, WWC1, PRPS2, TAF6, IKBIP, ASH2L, MAGOHB, FUNDC1, SEC14L2, RASL10B, ZNF326, VLDLR, RAPGEF1,
BCL11A, ANKRD11, SRSF5, GNB5, MFAP3L, MAF1, APOL1, UCKL1, DNAJA1, SACK1H, RPRD2, PIAS3, IAH1, COX8A, ARHGAP11A, RBM12, LPP, AP1S1, SUCLG2, POLR2M, DHX38, SLC25A37, HNRNPM, USP1, RUNX1,
ZPR1, AHSA1, TANGO6, SLC16A2, IGFBP7, ARL6IP5, COMMD2, CDK13, PTGES3, BCL2L13, UBA3, CES2, WNK1, LIMCH1, ING4, PPT2, CHMP6, ABCE1, VPS33A, KIF18B, TRAPPC10, INKA2, TTYH3, NRP1, RTF2,
PLEKHO1, AFG3L2, SLC2A10, C1orf122, CTSZ, PODNL1, TRMU, PPID, DENND5A, HEBP2, RNPS1, LAMC1, XXYLT1, SMIM7, PHF2, S100PBP, ZFAND3, HLA-B, INPP5D, ADGRL2, LRRK1, DYNLRB1, BMPR2, CD109, TRAF3,
RTL8C, USP13, EIPR1, KCNK1, TCHP, MRPS27, HNRNPF, DLK2, ZDHHC12, NUBP2, PARP12, CAPRIN1, OSBPL9, GALE, ARF1, TCOF1, CUTA, TRIP12, PPRC1, CHMP4B, ADSL, NR3C1, EPB41L1, ERFE, GPR107,
ARPC4-TTLL3, C8orf88, GNG4, ZNF76, FKBP1C, TMED3, WFDC3, LRP12, TMEM18, BMPR1A, TPBG, BAZ2B, SEC14L3, MRPS21, P4HTM, ECI1, IVNS1ABP, TGFBRAP1, RNF2, ZBED11, YY1, PDGFC, SGSM2, TM7SF3, MCCC2,
ID1, ITGBL1, OTUB1, IFI16, NVL, TM9SF4, GP6, SRSF8, GBE1, CDKN1B, ADGRG1, ACOT9, DNAJA4, IRF2BPL, ZBTB47, PCGF2, MMAB, MRPS2, TRA2B, BLOC1S6, SRSF9, FGF13, POLE4, TUB, ALDH16A1,
ALG14, VPS51, PLEK2, ARPC3, TCF7L2, CLCF1, NUAK1, BUD13, NAP1L4, AVL9, PHAX, LDLRAP1, FKBP4, PACRGL, ARHGEF19, RAMP2, TSR1, RMI2, RBFA, WDR13, TBC1D22B, ADGRA3, SLMAP, GDI2, GTPBP1,
BAZ1B, CNTNAP1, CNBP, SH3KBP1, ERCC6L2, SCMH1, OSMR, ZMYND11, TAF1D, FNBP4, NACC2, KATNAL1, HOXB5, TPST1, MTMR2, ZNF532, MUC3B, PCBD2, TOP3A, SUMF1, SRP9, TMEM126B, GLYCTK, ADCY7, SNX13,
RNF214, PRTFDC1, DDIT4, UQCR10, NASP, UQCC1, MAGED4, ARPIN-AP3S2, CS, MZT2B, OGFOD3, SMIM44, UBE2K, DYNLL1, NCSTN, NR1D2, TPD52, ERLIN1, ZHX2, RERG, DNAJC15, CENPVL3, SEC23A, ZRANB2, TMEM147,
TPD52L1, EGLN2, CUEDC2, CACYBP, HACD3, CDH24, PHF10, TBCD, SMPDL3B, FBXO22, NCAPH, GATB, NFE2L1, RB1, CBFB, PNPO, SP3, LAMP1, AHNAK, E2F1, FMNL3, TRIB3, PDCL3, NUP50, AIDA,
EPB41L2, B9D1, ANAPC7, ZFPL1, CENPO, GOT2, RUVBL1, EMC1, CD58, B4GALNT1, ACD, VEGFC, EEF1A1, TIMM21, MAZ, FAM20B, CWC27, SH3TC1, AP3M1, CCDC34, DYNLT1, SYNC, TIMELESS, ANKRD44, GLMP,
GORASP1, TK2, MRPL37, KLHL13, PDCD7, FCMR, DPP3, ADA, CAPZB, ENO1, PNISR, TRIM26, SND1, AP1S2, C1QTNF12, VPS36, KIFC1, LRFN4, USP11, NADK2, G6PC3, APH1B, TXN2, GPR39, WWC3,
MYCBP, SLC25A3, ARHGAP21, SLC25A40, SF3A3, RSPO4, SDC3, KMT2E, ARID1B, PKN3, MLLT11, GPD2, ARHGAP31, RNF135, BAZ2A, RNF144A, SRPX2, ZNF783, C1QTNF2, PRPF19, ZNF608, CDC25B, AOX1, ATG13, SS18,
OSGEP, S100A4, ACTL6A, PTGR1, EXOSC2, VEGFB, HNRNPDL, BRD3, COMMD1, FECH, MRPL48, NDUFS4, GSTO1, KMT2D, PARD6G, DNAJC19, SLC39A11, ZHX1, HOXC9, KIF5B, ERCC6L, ANXA4, SESN1, TRIM28, RRAS2,
KDSR, VCP, CSTF2, MCUR1, PELP1, SLC20A2, DSN1, ZCCHC8, IPO11, TZMP1, PRICKLE2, MLPH, TIAM2, INTS9, MFF, NMNAT1, UBR5, CCL2, PHPT1, ARL2, BLOC1S5, NENF, SARS2, C5orf46, SMARCA4,
PSMD14, ARNT2, LIMD2, SOCS6, SCD5, PICALM, ZC4H2, COQ9, SP140L, CHPT1, DVL3, ELP5, FANCC, PXDN, PHLPP1, MTFP1, INO80, MRPL58, PKIG, NPEPL1, NRSN2, ARHGEF1, PPP1CB, DHX9, WDR82,
TMEM37, GSG1, C6orf15, GALNT14, HHAT, DGKD, SORBS3, ITGB8, PTPRG, TRERF1, MAP4, HCFC1R1, ARHGEF10L, USP12, NGLY1, TFG, ALG1, EHMT1, QTGAL, GLIS2, ALOX5, SART3, UBE2Q1, ANXA7, CEBPG,
DERL2, VPS4A, PLOD3, TOR2A, PDCD5, KMT2B, NEIL2, DTNA, RNF217, NPEPPS, ZSCAN29, NDC1, TMCO4, GNAI1, TOP2B, ATL3, DUSP15, COPRS, FBXL3, TRIAP1, CORO2A, AAR2, ATP5MF, NLRC5, UBQLN2,
BTN2A1, CCDC167, CHEK1, ZNF346, NDN, TCF20, FAM168B, EIF4G3, ARL6IP6, REEP3, DDR1, CEBPZOS, USP39, MTG1, LRRC8C, PHYHD1, N4BP1, SYCP2, DUS3L, CDKAL1, SAC3D1, SF3A1, TMSB15C, STARD3NL, ETF1,
TLNRD1, CMTM8, ABHD14A-ACY1, URM1, NKX2-2, ZBED3, SMOX, RBM19, HNRNPH2, OSBPL5, FGD1, NSD3, MAPRE1, PRPF8, EXOSC7, POFUT4, MRTO4, KLHDC3, PSMD10, NAA25, CHKB, MRPL20, ATP11B, CCAR1, CUL1,
LOC102724560, FBXO41, KCNIP3, EDEM1, OAS3, PDE1C, MMP19, TRA2A, CARD10, JPH4, TRNAU1AP, ELP4, SNW1, MUC4, NPR2, GLIPR1, CD164, TMEM97, LRRFIP2, XPO5, ZMYM4, NAE1, ALPL, ZFHX3, PLEKHM2,
ATP5MC2, SDHC, PSMC4, CCDC62, SLC61A1, TENM3, DOK1, NEK10, C15orf40, SLC7A8, CASC3, MPHOSPH9, ORMDL1, TAOK1, STAU2, ZBTB4, RC3H2, KRT10, SERPINE2, APP, SIK3, SLC25A13, SMARCC1, GLB1, PLOD1,
NUSAP1, PRELID3A, STRADB, HOXA11, ESYT2, USP7, POLR1A, PCNX4, CNIH4, TMEM214, SFXN2, FDX2, IDE, CCBE1, EAPP, SHLD1, SLC25A36, CNOT1, COQ2, C11orf68, DRAM1, TEAD3, MBOAT2, CUL4B, KCMF1,
AGPS, ST3GAL4, UACA, CCDC43, MKLN1, PLOD2, ATXN7L3B, GTF2H1, BNIP3L, FANCI, CRIP2, LDB2, NOG, PPIA, PARVG, ZC3H14, UFM1, SLC43A1, SNRPE, IL13RA1, PUS1, PLEKHG2, BLMH, ADAT2, FOXP1,
HSF1, SOAT2, ANKLE2, TRIM22, RAVER2, TTC31, GNGT2, CTNNA1, B3GALNT1, NSUN7, NCAPD2, VDAC3, ALYREF, MSMO1, FCF1, ODF2L, YAF2, HMGXB4, C11orf58, PHF23, PEX19, IPO9, RFT1, PTPRM, PPP2R3A,
GUCY1A2, RNF26, EIF3J, EPHA2, COX16, FMNL1, MAP7D1, SLC20A1, ZBTB1, NFIX, SYTL2, CASD1, PCGF5, NHP2, SF3B4, STAT5B, MOV10L1, SUSD1, WDR4, ANKRD2, RWDD1, GRK3, NUP107, SCAF11, ZBTB2,
COL3A1, ABCB9, ICMT, SYTL4, ACCS, FAT1, TAB2, DDX39A, SENP6, SNX33, COA6, KCTD3, SMAP1, DESI2, ADAMTSL1, TMEM132A, OPA3, PTBP2, MYL9, DHX40, PLSCR3, RBPJ, MRPL24, RBBP8, SCCPDH,
COA3, DDX39B, ARMCX2, POLR2D, FAXC, DNAJC17, PPME1, PGM5, CAVIN2, INTS6L, UQCC3, MCMBP, MED22, ZNF627, CHCHD4, DOCK1, MGMT, TCEA1, FAIM, RPLP0, KRT18, GRINA, THTPA, PGAP2, HADH,
RCBTB1, RNF220, DHX15, ENG, FRAS1, ARGLU1, SLC44A1, BEND7, ZFHX4, CTNND1, MIB1, DGKH
